Adenine_A-172
Homo sapiens, Harmonizome dataset Tahoe Therapeutics Tahoe 100M Perturbation Atlas

Adenine perturbation in A-172 cell line (Tahoe Therapeutics)

Set type: drug perturbation
Association: gene-drug perturbation associations by differential expression of gene following drug perturbation
Measurement: gene expression by RNA-seq

Increased expression (100):
PODXL, GAPDH, ABCA1, HSPA5, CALR, TRIO, HSP90B1, NDRG1, B2M, BHLHE40, MYH9, UBC, P4HB, SPTBN1, FLNB, CD44, ELL2, ANXA2, LDHA, UAP1, PALM2AKAP2, POTEF, PLOD2, AKAP12, COL5A1,
TPM3, MDM2, HSP90AB1, GOLGA4, IGFN1, BNIP3L, PKM, ZFP36L1, ANKRD11, HELZ, KLF7, ADM, FTH1, TNFRSF10B, P4HA1, IQGAP1, PLEC, LAMC1, HILPDA, ITGB1, SH3BP5, THBS2, SQSTM1, SEPTIN9, ADAM9,
AKT3, AFF4, ERO1A, AXL, CANX, MACF1, NR3C1, YWHAG, RTN4, SPARC, FAM107B, TOP2A, RAI1, SPTAN1, RNF24, EEF2, YWHAQ, TNIP1, FLNA, DYRK1A, EGLN1, SUCO, PDIA6, ASPH, MXI1,
APP, ZNF292, SLC2A1, CENPF, DCBLD2, ABL2, KCNMA1, AHNAK, ANKRD36, NAMPT, ITGA3, COPA, ITPR3, MB21D2, PICALM, MKI67, TAC4, FGFR1, CYLD, RND3, USP3, NFE2L1, C1D, FXR1, DDIT4

Decreased expression (100):
TMSB10, VIM, SUCNR1, ADAMTS6, COL8A1, ZBTB20, COL1A2, MT2A, MX2, DIRAS3, FBN1, ZC3HAV1, PLAT, TFPI, HLA-B, KCNQ5, SEMA5A, IFITM1, PRSS23, IFI16, SAMD9, PDE4D, RBMS3, ABI3BP, CACNA2D3,
VCL, MRPS6, NAV1, EHBP1, MT1X, COL3A1, DKK1, SERPINE1, S100A11, MEIS2, CHD9, GPC6, SP100, TPM1, RIGI, FN1, S100A4, FBXL7, MARCKS, DHRSX, SCD, ZNFX1, TIMP2, PARP14, RSAD2,
INTS6, SLC39A11, FRMD5, CUX1, RPS6KC1, ID1, CD81, CDK13, MBD5, LY6E, TBCA, RBM25, JAZF1, KRT81, ARL4C, MAML2, WARS1, CALM1, TAGLN2, COL1A1, COL5A2, EIF2AK2, BPTF, LINGO2, CBX3,
SYT1, SAMD9L, PMP22, AEBP2, IMMP2L, PLSCR1, STAT1, ARPC1B, HOXD10, TENM3, PFN1, HERC4, HLA-C, NUCKS1, VTI1A, OASL, FRMD4A, IFI27, CDK6, RASAL2, PRRX1, RPS19, ECM1, IGFBP6, RNF213
